Gene list: ubiquinol 9962735 mouse GSE15129 sample 3463
Species: Mus musculus
Database: Enrichr library Drug Perturbations from GEO
Study: GSE15129
Set type: genes differentially expressed after treatment with a drug or compound
Resource: http://www.ncbi.nlm.nih.gov/geo/

Up-regulated or higher (346):
Hspe1, Apom, Ces1g, Asgr2, Hmgn1, Rpl14, Rpl7, H2-Q10, Oaf, Rps21, Bckdhb, Rhobtb1, Ces1c, Rbp4, Rbp1, Ces3b, Rps4x, Sephs2, Uqcrc1, Plin2, Asgr1, Fabp1, Rpl12, Errfi1, Abcd3,
Hamp, Rps3a1, Pex11a, Gstp1, Ugt1a10, Scd1, Rps28, Aldob, Lipa, Rpl39, Ndufb9, Uox, Ebp, Wfdc21, Hspd1, Gsta3, Rarres2, Eef2, Khk, Sdhb, Cyp2d10, Urah, G0s2, Hpn, Rpl31-ps17,
Ndufv1, Sar1b, Rpl22l1, Apoa4, Rpl18a, Agmo, Rpl37rt, Plpp3, H2bc4, Ndufa8, Eva1a, Cisd1, LOC630855, Elovl6, MARC2, Rplp1, Gabarapl1, Pemt, Ppa1, Hspa8, Apoa5, Tmt1a, Ppp1r3b, Rps18-ps6, Man2a1,
Fkbp2, Pmvk, Phb2, Chchd10, Herpud1, GM20253, Klkb1, Rpl17-ps10, Ppia, Ech1, Hamp2, Por, Dgat2, Hspb1, Tcl1b3, Apoc1, Fmo5, Uqcrc2, Zfand6, Hsp90ab1, Rps14, St3gal5, Cebpa, Apoc4, Rpl10,
Hsd17b13, Eef1a1, Slc27a5, Gls2, Fah, Aldh3a2, Grn, Elovl2, Gm16374, Cox6c, Gm5526, Ndufa2, F2, LOC100044627, Apoa1, Ndufs3, Ces1f, Plin5, H6pd, Rps15, Selenbp1, Ndufa6, Sod1, Chordc1, Hsph1,
Gm12481, Cyp8b1, Fmo3, Atp5f1e, BC021614, Pltp, Rps9, Bcap31, Ptp4a1, Aldh1a7, Rpl18, Hpx, Rpl27a, Rpl13, Naa38, Tpt1, Hectd1, Rps13, Rps26, Rplp2, Fbp1, Ppara, Rpl36, Acaa2, Ftl1,
Hexa, Ddt, Rnf125, Dnaja1, Itih2, Rpl38, Fabp5, Ctsz, Rpl35, Me1, Gm10269, Pnp2, Asl, Cp, Gck, Atp5mk, Mcrip2, Rpl11, Gbe1, Rps25, Rpl3, Rps2, E430024C06RIK, Rps17, Atp5f1c,
Mcfd2, Itih4, Ndufb11, Rps12, Rps8, Rpl28, Inmt, Ttpa, Tkt, Suclg1, Tspan4, Krt8, Rps24, Rps11, Gm5805, Gm12508, Atp5f1d, Ehhadh, Mttp, Ahsa2, Ghr, Nckap1, Rpl10a, Mtarc1, Mst1,
Rpl24, Rnaset2a, Cox7a2, Uqcr11, Atp5mc1, Rpl26, Rpl14-ps1, Fabp2, Sult1d1, Sord, Gapdh, Hadh, Elovl5, Rps5, Rpl32, Serpina3m, Mdh2, Higd1c, Rpl8, Nme2, Hp, Proc, Rpl23a, Mt1, Reep6,
Stmp1, C4bp, Etfa, Cldn12, GM3601, Egr1, Rps19, Acox1, Pcbd1, Plg, Afm, Gpx4, Cyp2a5, Eno1b, Tmt1b, Mpc2, Rps15a, Ivns1abp, Mlxipl, Atp5f1b, Alad, Fads1, Ctsh, Aadac, Ttc36,
Cyp4a14, Crp, Atp5mf, Eif1, Fgg, Rps10, Acsl5, 3930401B19Rik, Cox6a1, Cox4i1, LOC100503055, Igfbp1, Slc27a2, Pah, Rpl17, Rps7, Vkorc1, A130040M12Rik, Glrx5, Rpl9, Rplp0, Glyat, F10, Mbl2, Rps27a,
Fam47e, Ces1d, Slc25a47, Tstd1, Mat1a, Tm7sf2, Ctsl, Rpl36a, Rpl21, Romo1, Acads, Cebpb, Dio1, Rpl34, Rpl27, Zfp871, Hint1, Rpl7a, Angptl3, Fau, Eci1, Gcdh, 1200015M12Rik, Gm10268, Uqcrh,
Ndufc1, Cyc1, Rps29, Rps23, Ephx2, Stard10, Rpl13a, Ppp1r15b, Adh1, Sec61g, Rpl22, Amy1, Rpl37a, Dusp1, Gm13363, Eif4a2, Hgfac, Rpl6, Fth1, Cyb5r3, Rdh7, Gm10335, Rps18, Hacl1, Acat1,
Mt2, Igfbp2, Pxmp2, Hsp90aa1, Atp5mc3, Bkgd, Ppib, Acss2, Rpl23, Ino80, Acaa1b, Rpl19, Imp3, Hsd11b1, Ak2, H2bc13, Gc, Gm8225, G6pc1, Bnip3, Ahcy

Down-regulated or lower (254):
Maob, Polr2i, Rpl36al, Slc35e2, Hsd3b7, Psmd14, Gpx1, Got1, Cfi, Fgb, Mup10, Ndfip1, Cd5l, Golga7, BC094435, Actg1, Calm2, Hpgd, Magt1, Retreg1, Cyp2c39, Oaz1-ps, Cyp2c50, Cyp1a2, Paqr9,
Morf4l2, Hba-a2, Slc10a1, Mup7, Ifitm2, Raet1a, Apoe, Ndrg2, Ubc, Aqp9, Nipsnap1, Apoa2, Insig1, Stard4, Cyp2c23, Gldc, Aox3, Clptm1l, Mdh1, Apcs, Lrg1, Cept1, Pigr, Serpina1b, Ly6e,
Rsrp1, Gm4076, Atf5, Serpina3k, Sec23b, Arl5a, Ugt2b1, Pdia4, Slc47a1, Hmgcs1, Thrsp, Ldha, Atp11c, Mup3, Aass, Sqle, Nat8f2, Hgd, Gjb1, Msmo1, Pgrmc1, Fga, Timm23, Suox, Hibadh,
Serpinc1, Serpinf2, Cycs, Fdft1, Agtr1a, Tat, Glud1, Aldh1a1, Slc38a2, AI195470, Rgn, Cyp2c70, Cyp2f2, Trf, Vsig4, Akr1a1, Ftcd, Prdx1, Arrdc3, Pgk1, Abcb11, Oaz1, Bhmt, Serpina1c, Fetub,
Hal, Ildr2, Serpinb1a, Gm13430, Hspa5, Akr1c6, Chchd2, Kyat3, Ifi47, Naca, Spcs2, Uba52, B2m, Creld2, Gsto1, Gm2710, Tfr2, LOC100504949, Ppp2r1a, Dbp, Rnase4, Plcxd2, Pm20d1, Ttr, Tgm2,
Depp1, Msrb1, Lamtor1, Hao2, Slc25a15, Sult1a1, Aacs, GM19420, Txnip, Cald1, Cd1d1, Tuba4a, Manf, Lgals9, Iigp1, Cyp2c68, Ahsg, Atp6v0c, Arg1, Lipc, Sdr42e1, Sdc1, Morf4l1-ps1, Psmb4, Acat2,
Slc35d2, BC052688, Hao1, Cyp3a41b, Cyp3a25, AW112010, C8a, Uqcrb, Slc35b1, Hrg, Serpina6, Alb, Cyp3a13, Oat, F13b, Slc40a1, Chdh, Hsd17b2, Cct6a, Adh4, Rnf103, Fxyd1, Cmpk1, Calr, Cat,
Hax1, Agxt, Fgl1, Apon, Mpc1, Pzp2, Dcaf11, Hhex, Cyp2c29, Phyh, Tdo2, Pbld1, Igtp, Nrn1, Pid1, Cbs, Cyb5a, Hbb-b1, Cth, Pecr, Gpld1, Acat3, Tuba1b, Ifitm3, Aldh8a1,
Ethe1, Slc2a2, Mpeg1, Ugt2b35, Xist, Erg28, Hc, Pex7, Nudt7, Aldh6a1, Cyp2c54, Hsp90b1, Fn1, Ubxn1, LOC100503721, Stra6l, Idi1, Acsl1, Pcbp1, Sgk2, Itih3, P4hb, Hmgcr, Igkv6-23, Cyp3a11,
LOC100048884, Gm11847, Apob, Lpin1, Sec24d, Actb, Nsfl1c, Mvd, Ubb-ps, Vdac2, Txn1, Plekhb1, Apol9b, Mug1, C6, Tfpi2, Agmat, Gm19579, Ugt3a2, Sqstm1, Sult2a8, Mid1ip1, C3, Srebf1, Cdo1,
Lamp2, Cyp2e1, Cfh, Sult3a1
